CPC020 MCF7 24H-BRD-A50774520-10.0
Homo sapiens, Enrichr library LINCS L1000 Chem Pert

Set type: genes differentially expressed after treatment with a drug or compound
Resource: https://clue.io/

Up-regulated or higher (33):
ABCA1 ADRA1A AMACR AMZ2 APBB2 ASIC2 ATRAID BHLHE40 BNC2 CCR9 CD47 CD93 DCTD DIMT1 DUSP22 EPHA3 ERGIC3 ERLIN1 FOXC2 GABRB3 HMX1 INF2 LOC440434 MISP NPR2
PLEKHH3 PMM2 PROS1 PTK2B SH3BP5 SPDL1 SYNGR3 UBQLN2

Down-regulated or lower (37):
- CACNG2 (calcium voltage-gated channel auxiliary subunit gamma 2)
- KIFBP (kinesin family binding protein)
- CAPN9 (calpain 9)
- FBRS (fibrosin)
- ATP2A3 (ATPase sarcoplasmic/endoplasmic reticulum Ca2+ transporting 3)
- FGF18 (fibroblast growth factor 18)
- HUNK (hormonally up-regulated Neu-associated kinase)
- DDX27 (DEAD-box helicase 27)
- ANK2 (ankyrin 2)
- CHRNA5 (cholinergic receptor nicotinic alpha 5 subunit)
- SATB1 (SATB homeobox 1)
- AGXT (alanine--glyoxylate aminotransferase)
- CD7 (CD7 molecule)
- ALAD (aminolevulinate dehydratase)
- CDK16 (cyclin dependent kinase 16)
- MTCL1 (microtubule crosslinking factor 1)
- APAF1 (apoptotic peptidase activating factor 1)
- EGFR (epidermal growth factor receptor)
- LRRC41 (leucine rich repeat containing 41)
- ARHGAP35 (Rho GTPase activating protein 35)
- NRSN2 (neurensin 2)
- CDHR5 (cadherin related family member 5)
- ASB1 (ankyrin repeat and SOCS box containing 1)
- KIF14 (kinesin family member 14)
- CBLB (Cbl proto-oncogene B)
- MYL9 (myosin light chain 9)
- CLEC5A (C-type lectin domain containing 5A)
- WIPF2 (WAS/WASL interacting protein family member 2)
- CCL22 (C-C motif chemokine ligand 22)
- DNAJA2 (DnaJ heat shock protein family (Hsp40) member A2)
- NENF (neudesin neurotrophic factor)
- AZGP1 (alpha-2-glycoprotein 1, zinc-binding)
- SKP1 (S-phase kinase associated protein 1)
- COCH (cochlin)
- ASMT (acetylserotonin O-methyltransferase)
- STAT5B (signal transducer and activator of transcription 5B)
- GNB5 (G protein subunit beta 5)
